LJP005 MCF7 3H-LDN-193189-1.11
Homo sapiens, Enrichr library LINCS L1000 Chem Pert

Set type: genes differentially expressed after treatment with a drug or compound
Resource: https://clue.io/

Up-regulated or higher (60):
TSC22D3, MAPT, GATA3, SLIT2, TWIST1, CCN2, RGS1, CAV1, LAMP3, DEPTOR, CFD, IGF1, RGCC, LMO3, PROM1, SCGB2A2, FAS, MEF2C, APBB2, DPT, INHBB, SAMD4A, COL11A1, PAPSS2, GNAI1,
TPSB2, COL14A1, TFAP2B, GAS1, CPA3, SRRM2, SCYL3, CH25H, IGFBP4, PEG10, XIST, CCN1, CLDN1, TGFBR2, BLNK, DDX42, IDO1, TSPAN13, ADH1B, APOD, SRPX, CHRDL1, ARHGAP29, PAN2, TARBP1,
TNNC1, BST2, SEMA3C, TBC1D4, F13A1, PLS1, SGCE, CXCL13, CXCL12, TPSAB1

Down-regulated or lower (37):
ADRB2, CAST, CDH2, COXFA4L2, DDX3Y, DENND1B, DHRS3, EIF1AY, HK2, HLA-DQA1, HLA-DQB1, HSPA8, ID2, IFITM1, IGKC, IGLL1, KDM5D, KIF14, KRT16, KRT18, KRT6B, LPL, LYZ, MMP9, MPO,
NEFL, NIBAN1, NUSAP1, PCNA, PDLIM1, PLCB1, PTGS2, RPS4Y1, SORD, SPON2, SPP1, TM4SF1
